LJP006 HME1 24H-radicicol-1.11
Homo sapiens, Enrichr library LINCS L1000 Chem Pert

Set type: genes differentially expressed after treatment with a drug or compound
Resource: https://clue.io/

Up-regulated or higher (108):
GATA6 PBXIP1 IGFBP3 PEX11A ISYNA1 PNRC1 HSPB1 BTG1 CBLB LGALS3BP TARP TOX FAM117A H1-2 GDF15 FOXO4 VPS28 NARF TXNRD1 QPRT PTGIS ACKR3 EPHX1 PSAP COQ8A
ABCG2 MKRN1 TFRC HSPB8 WT1 PLXNB2 P4HA1 CLN3 SNCAIP MEIS2 RBP1 MYCN MATN2 TNFSF10 CLU STAT3 CEP70 ABCC1 ZSCAN31 GPC1 YPEL5 HMOX1 ZMIZ1 PROM1 SNHG32
PDLIM1 RNASET2 C1orf115 STAP2 HSPA4L NHERF1 ADAMTS5 IDH2 C1R TMOD1 KDM3A TRIM16 CCNG1 MXI1 PDCD4 GSTM3 BNIP3L PENK UBA7 NDRG1 NBR1 HBP1 BST2 PLCB4 BRD4
KRT13 ELF4 GLUL EIF3F TPP1 SQSTM1 TMEM45A RIOK3 NUPR1 ZMAT3 UCP2 IGBP1 PPP1CB FNBP1 MYL9 EYA2 ASCL1 RARRES1 CRYAB AOPEP PIK3R3 FXR1 ABHD4 PIR ST13
GPRC5B GABARAPL1 HSPA8 SULT1A1 KRT19 SIDT2 HOXC6 C1S

Down-regulated or lower (131):
EPHA2, SPRY4, POGK, CD36, SCD, TCN1, SNAI2, SLC39A8, MTHFD1, MET, TNFRSF12A, SPRY2, DKC1, TCL1A, MPZL2, DCBLD2, SERPINE1, TSC22D3, DUSP4, TAGLN2, PITPNC1, CRYBG1, PHLDA2, SRM, AGTR1,
PAICS, EIF4EBP1, TUBB3, PUS7, ETV5, FEN1, RFTN1, ALOX5, PLEKHJ1, INHBA, MRPL12, TMEM176B, THBD, ICMT, GSAP, TNC, GART, STX1A, JUN, TLR2, G0S2, ENO1, RUVBL1, ARHGAP29, OSBPL10,
PLAU, PTPN12, UAP1, PCDH9, FOSL1, CXCL1, F3, UPP1, DKK1, PA2G4, RRS1, SOX9, NXT1, ELK3, MCM3, IRAK1, SERPINB2, PTX3, CDC45, AREG, VCAN, TNFAIP6, HMGA2, DUSP6, PCSK1,
IGHM, CCND3, PNP, SPARC, TGFBR2, CEP15, ITGB5, FABP4, GNG11, NOP16, ARHGDIA, TIPARP, PLAT, FABP5, PPP3CA, TUBB2A, ACSL1, QDPR, ZBTB16, MMP1, ETV1, NME1, TFF1, RANBP1, PFKFB3,
FKBP5, CAMK2N1, DUT, TM4SF1, CXCL8, EEF1E1, ANXA5, GINS2, EGR3, EREG, PDE4B, KLF6, EMP1, ABCE1, MYC, CBFB, MMD, AKAP12, PHLDA1, SERPINA1, EBP, DCLK1, NEBL, TFPI2, HBEGF,
IL1B, IGHD, MRTO4, IER3, IFRD2, CCDC86
